# CPC006 HEPG2 6H-verapamil hydrochloride-10.0

Organism: Homo sapiens
Source: Enrichr library LINCS L1000 Chem Pert
Set type: genes differentially expressed after treatment with a drug or compound
Resource: https://clue.io/

Up-regulated or higher (35):
- ACKR4 (atypical chemokine receptor 4)
- ADAMTS8 (ADAM metallopeptidase with thrombospondin type 1 motif 8)
- AGFG2 (ArfGAP with FG repeats 2)
- AKAP13 (A-kinase anchoring protein 13)
- AMBN (ameloblastin)
- ANKRD12 (ankyrin repeat domain 12)
- APOA1 (apolipoprotein A1)
- ARFGEF1 (ARF guanine nucleotide exchange factor 1)
- ARHGAP15 (Rho GTPase activating protein 15)
- ASCL1 (achaete-scute family bHLH transcription factor 1)
- BRAP (BRCA1 associated protein)
- BRWD1 (bromodomain and WD repeat domain containing 1)
- CCNL2 (cyclin L2)
- CD81 (CD81 molecule)
- CENPN (centromere protein N)
- CLN3 (CLN3 lysosomal/endosomal transmembrane protein, battenin)
- EIF3A (eukaryotic translation initiation factor 3 subunit A)
- ENC1 (ectodermal-neural cortex 1)
- EP300 (EP300 lysine acetyltransferase)
- EPB41L1 (erythrocyte membrane protein band 4.1 like 1)
- G6PC2 (glucose-6-phosphatase catalytic subunit 2)
- GNAT1 (G protein subunit alpha transducin 1)
- HLA-F-AS1 (HLA-F antisense RNA 1)
- IFNA2 (interferon alpha 2)
- ITFG1 (integrin alpha FG-GAP repeat containing 1)
- MLLT11 (MLLT11 transcription factor 7 cofactor)
- NFX1 (nuclear transcription factor, X-box binding 1)
- NTRK2 (neurotrophic receptor tyrosine kinase 2)
- PLXDC1 (plexin domain containing 1)
- PTPN12 (protein tyrosine phosphatase non-receptor type 12)
- RMC1 (regulator of MON1-CCZ1)
- UBE3C (ubiquitin protein ligase E3C)
- ZNF821 (zinc finger protein 821)
- ZNF91 (zinc finger protein 91)
- ZPBP (zona pellucida binding protein)

Down-regulated or lower (38):
JPT2, CA4, CLCA2, CNTNAP2, IPO9, KLHL26, PIGH, SLC5A6, HDAC6, TM4SF1, CANX, PPP1CA, CORO1A, MARS1, STX4, BCL6, CAPN10, FAM149B1, IFT122, ATXN2L, ETS1, ZNF329, PGGT1B, SMYD3, ASPN,
PDGFRA, CHMP3, CERS4, OR7A5, CARMIL1, CDC27, DPT, TBC1D1, WASHC4, ALDH18A1, ARSD, ATP6V0A1, AAGAB
